CPC007 A375 24H-ncgc00012588-02-10.0
Homo sapiens, Enrichr library LINCS L1000 Chem Pert

Set type: genes differentially expressed after treatment with a drug or compound
Resource: https://clue.io/

Up-regulated or higher (91):
AASS, ADCK2, ADCY2, ADH5, ADRB1, ANKRD26, AP3S2, APOC4, AQP1, ARHGAP19, ARHGAP22, ASPN, ASRGL1, ATOSB, ATP6V0E1, AURKA, BCL10, BEX4, BLNK, BLOC1S1, BRAP, BRCA2, BRD3OS, C2CD5, CARHSP1,
CBLB, CCDC85C, CCL11, CCL25, CD55, CDC23, CDH3, CEP76, COL4A3, CPD, CREBBP, CRTC1, CXCR3, DBH, DHX9, DLGAP2, DLGAP4, DOCK9, DTX3, DYNLT3, EFCAB11, EHD1, EIF1AX, FLT1, FRZB,
GAPDH, GHR, GNG5, GPD2, GRID2, H2AX, HESX1, HNRNPDL, HSD17B11, IGHM, IRS4, KLF3-AS1, LITAF, MTMR1, NCAPD2, NOS2, NOTCH1, NPRL3, OGFRL1, PGGHG, PLCE1, PTK2B, SEC23A, SHTN1, SLC27A3,
TACR1, THAP9, TM4SF1, WASHC3, ZNF646, ZNF783, ZNF787, ZNF79, ZNF839, ZNHIT2, ZNHIT3, ZNHIT6, ZSCAN12, ZSCAN16, ZYX, ZZEF1

Down-regulated or lower (36):
ANKRD2, ARL4C, ARMH3, ATP2B2, ATP8B2, CADM4, CBX8, CCDC40, CNOT6, COL10A1, CRYGB, CRYGC, DPT, DSN1, ELF4, ENPP1, ERLIN1, ETHE1, GORASP1, GPSM3, HLA-DRB6, HOXB8, HTR5A, ID4, IFI44L,
INO80B, ITCH, LINC00574, OSBPL7, PGRMC1, PLEKHH3, PPIC, RADX, SMC4, SNHG32, TOP2A
